Gene set: LJP006 HS578T 24H-WYE-125132-0.37
Species: Homo sapiens
Database: Enrichr library LINCS L1000 Chem Pert
Set type: genes differentially expressed after treatment with a drug or compound
Resource: https://clue.io/

Up-regulated or higher (81):
IRS2, CLEC2B, FZD5, LAMC2, STON1, JUP, NR4A2, GPR37, H2AC6, STAB1, SELENOP, FNBP1, LSR, ST18, CDC42BPA, RHOBTB3, RGS10, FNTA, KRT23, CRABP1, ASPN, PLCL1, F13A1, NT5E, NMT2,
ADGRG6, CDH3, HSD11B2, PCSK1N, EPB41L4B, P4HTM, SLC39A4, ANK3, HEPH, PHYH, H1-2, PNRC1, DKK3, MTMR11, TRPS1, FEZ1, H2BC21, AZGP1, SERPINF1, COL6A1, GSE1, SULF1, KLHL21, DKK1, VAT1,
NDRG1, CTSK, FOSB, CEACAM6, CIRBP, PTPRK, SAT1, RGCC, ANGPTL2, ANKRD36B, LPAR6, HSPA2, EMP1, N4BP2L1, MAFF, ZNF331, MCOLN3, OPTN, MYO6, SPRY4, SPON2, AREG, VPS28, CLC, GREM1,
HOXD1, CDK19, KIZ, NINL, GATA3, OPLAH

Down-regulated or lower (102):
- AARS1 (alanyl-tRNA synthetase 1)
- ACAT2 (acetyl-CoA acetyltransferase 2)
- AKR1B10 (aldo-keto reductase family 1 member B10)
- AKR1C3 (aldo-keto reductase family 1 member C3)
- ALDH1A1 (aldehyde dehydrogenase 1 family member A1)
- ALDH2 (aldehyde dehydrogenase 2 family member)
- ALDH3A1 (aldehyde dehydrogenase 3 family member A1)
- APOC1 (apolipoprotein C1)
- ASCC3 (activating signal cointegrator 1 complex subunit 3)
- ASNS (asparagine synthetase (glutamine-hydrolyzing))
- ASPH (aspartate beta-hydroxylase)
- ATP2A2 (ATPase sarcoplasmic/endoplasmic reticulum Ca2+ transporting 2)
- ATP5MC1 (ATP synthase membrane subunit c locus 1)
- BASP1 (brain abundant membrane attached signal protein 1)
- BNIP3 (BCL2 interacting protein 3)
- CCL19 (C-C motif chemokine ligand 19)
- CCND3 (cyclin D3)
- CD24 (CD24 molecule)
- CDH2 (cadherin 2)
- CKAP4 (cytoskeleton associated protein 4)
- CLU (clusterin)
- CSE1L (chromosome segregation 1 like)
- CSRP2 (cysteine and glycine rich protein 2)
- CYB5A (cytochrome b5 type A)
- DDIT4 (DNA damage inducible transcript 4)
- DHCR24 (24-dehydrocholesterol reductase)
- DTL (denticleless E3 ubiquitin protein ligase adapter)
- EIF4EBP1 (eukaryotic translation initiation factor 4E binding protein 1)
- EIF5A (eukaryotic translation initiation factor 5A)
- ENO1 (enolase 1)
- FABP5 (fatty acid binding protein 5)
- FEN1 (flap structure-specific endonuclease 1)
- FOLR1 (folate receptor alpha)
- GALE (UDP-galactose-4-epimerase)
- GARS1 (glycyl-tRNA synthetase 1)
- GSTM3 (glutathione S-transferase mu 3)
- HK2 (hexokinase 2)
- HMGCS1 (3-hydroxy-3-methylglutaryl-CoA synthase 1)
- HSPA5 (heat shock protein family A (Hsp70) member 5)
- HSPB8 (heat shock protein family B (small) member 8)
- IARS1 (isoleucyl-tRNA synthetase 1)
- ICMT (isoprenylcysteine carboxyl methyltransferase)
- IGHM (immunoglobulin heavy constant mu)
- IGKC (immunoglobulin kappa constant)
- KIAA0485
- KRT7 (keratin 7)
- LRRC59 (leucine rich repeat containing 59)
- MANF (mesencephalic astrocyte derived neurotrophic factor)
- MARS1 (methionyl-tRNA synthetase 1)
- MCM3 (minichromosome maintenance complex component 3)
- MLEC (malectin)
- MLLT11 (MLLT11 transcription factor 7 cofactor)
- MSMO1 (methylsterol monooxygenase 1)
- MTHFD2 (methylenetetrahydrofolate dehydrogenase (NADP+ dependent) 2, methenyltetrahydrofolate cyclohydrolase)
- MYCBP (MYC binding protein)
- NEFL (neurofilament light chain)
- NEFM (neurofilament medium chain)
- NME1 (NME/NM23 nucleoside diphosphate kinase 1)
- OPN3 (opsin 3)
- PCLAF (PCNA clamp associated factor)
- PCNA (proliferating cell nuclear antigen)
- PDIA3 (protein disulfide isomerase family A member 3)
- PDIA4 (protein disulfide isomerase family A member 4)
- PDIA6 (protein disulfide isomerase family A member 6)
- PEX11A (peroxisomal biogenesis factor 11 alpha)
- PGAM1 (phosphoglycerate mutase 1)
- PGD (phosphogluconate dehydrogenase)
- PGK1 (phosphoglycerate kinase 1)
- PHGDH (phosphoglycerate dehydrogenase)
- PLAC8 (placenta associated 8)
- POLE2 (DNA polymerase epsilon 2, accessory subunit)
- PPIC (peptidylprolyl isomerase C)
- PPP1R3C (protein phosphatase 1 regulatory subunit 3C)
- PSAT1 (phosphoserine aminotransferase 1)
- RAB5IF (RAB5 interacting factor)
- RARRES1 (retinoic acid receptor responder 1)
- RHOB (ras homolog family member B)
- RPN2 (ribophorin II)
- S100A4 (S100 calcium binding protein A4)
- SCD (stearoyl-CoA desaturase)
- SDF2L1 (stromal cell derived factor 2 like 1)
- SEL1L3 (SEL1L family member 3)
- SLC16A3 (solute carrier family 16 member 3)
- SLPI (secretory leukocyte peptidase inhibitor)
- SNAP25 (synaptosome associated protein 25)
- SPP1 (secreted phosphoprotein 1)
- SQLE (squalene epoxidase)
- STMN1 (stathmin 1)
- STRA13
- TARS1 (threonyl-tRNA synthetase 1)
- TCN1 (transcobalamin 1)
- TENT5A (terminal nucleotidyltransferase 5A)
- TESC (tescalcin)
- TMEM47 (transmembrane protein 47)
- TMEM97 (transmembrane protein 97)
- TNFAIP8 (TNF alpha induced protein 8)
- TRAPPC3 (trafficking protein particle complex subunit 3)
- TUBG1 (tubulin gamma 1)
- TYMS (thymidylate synthetase)
- UNC13B (unc-13 homolog B)
- WARS1 (tryptophanyl-tRNA synthetase 1)
- YARS1 (tyrosyl-tRNA synthetase 1)
